BRD-K72414522_AZD-5438_HME1_24_h_1.11_um
Homo sapiens, Harmonizome dataset LINCS L1000 CMAP Signatures of Differentially Expressed Genes for Small Molecules

Set type: small molecule perturbation
Association: gene-small molecule associations by differential expression of gene following small molecule perturbation
Measurement: gene expression by L1000 assay

Increased expression (64):
- MFHAS1 (multifunctional ROCO family signaling regulator 1)
- STMN2 (stathmin 2)
- EPCAM (epithelial cell adhesion molecule)
- HK2 (hexokinase 2)
- C3 (complement C3)
- CLU (clusterin)
- CXCL1 (C-X-C motif chemokine ligand 1)
- RASGRP1 (RAS guanyl releasing protein 1)
- NAAA (N-acylethanolamine acid amidase)
- RNF144A (ring finger protein 144A)
- LCP1 (lymphocyte cytosolic protein 1)
- SCG5 (secretogranin V)
- CXCL14 (C-X-C motif chemokine ligand 14)
- SERPINA3 (serpin family A member 3)
- PTK2B (protein tyrosine kinase 2 beta)
- IL6 (interleukin 6)
- GCH1 (GTP cyclohydrolase 1)
- TNFSF10 (TNF superfamily member 10)
- SFN (stratifin)
- SOD2 (superoxide dismutase 2)
- TGFA (transforming growth factor alpha)
- GGT1 (gamma-glutamyltransferase 1)
- ZNF91 (zinc finger protein 91)
- FHL1 (four and a half LIM domains 1)
- PRKCQ (protein kinase C theta)
- P4HA2 (prolyl 4-hydroxylase subunit alpha 2)
- ICAM1 (intercellular adhesion molecule 1)
- ASS1 (argininosuccinate synthase 1)
- TSPAN7 (tetraspanin 7)
- CCL20 (C-C motif chemokine ligand 20)
- EIF3M (eukaryotic translation initiation factor 3 subunit M)
- CFB (complement factor B)
- SERPINA1 (serpin family A member 1)
- ATP2B1 (ATPase plasma membrane Ca2+ transporting 1)
- BMP2 (bone morphogenetic protein 2)
- PPIF (peptidylprolyl isomerase F)
- NFKBIA (NFKB inhibitor alpha)
- NRIP1 (nuclear receptor interacting protein 1)
- DHRS2 (dehydrogenase/reductase 2)
- LGALS3BP (galectin 3 binding protein)
- MT1M (metallothionein 1M)
- TMEM176B (transmembrane protein 176B)
- ACKR3 (atypical chemokine receptor 3)
- IL32 (interleukin 32)
- XIST (X inactive specific transcript)
- P4HTM (prolyl 4-hydroxylase, transmembrane)
- HOOK2 (hook microtubule tethering protein 2)
- SRSF11 (serine and arginine rich splicing factor 11)
- NID2 (nidogen 2)
- XPNPEP1 (X-prolyl aminopeptidase 1)
- MXRA5 (matrix remodeling associated 5)
- RBP1 (retinol binding protein 1)
- CXCL8 (C-X-C motif chemokine ligand 8)
- CHST15 (carbohydrate sulfotransferase 15)
- CXCL5 (C-X-C motif chemokine ligand 5)
- PSPH (phosphoserine phosphatase)
- TPD52 (tumor protein D52)
- ARL4C (ARF like GTPase 4C)
- PRDX2 (peroxiredoxin 2)
- DPT (dermatopontin)
- ABAT (4-aminobutyrate aminotransferase)
- IGFBP3 (insulin like growth factor binding protein 3)
- IKZF1 (IKAROS family zinc finger 1)
- 1060P11.3

Decreased expression (73):
- ALCAM (activated leukocyte cell adhesion molecule)
- ALDH7A1 (aldehyde dehydrogenase 7 family member A1)
- ASPM (assembly factor for spindle microtubules)
- AUTS2 (activator of transcription and developmental regulator AUTS2)
- BNIP3L (BCL2 interacting protein 3 like)
- CAV2 (caveolin 2)
- CCNA2 (cyclin A2)
- CDC42EP3 (CDC42 effector protein 3)
- CEACAM6 (CEA cell adhesion molecule 6)
- CENPA (centromere protein A)
- CENPE (centromere protein E)
- CENPF (centromere protein F)
- CKS2 (CDC28 protein kinase regulatory subunit 2)
- DAB2 (DAB adaptor protein 2)
- DDX3Y (DEAD-box helicase 3 Y-linked)
- DEPDC1 (DEP domain containing 1)
- DLGAP5 (DLG associated protein 5)
- EFEMP1 (EGF-like fibulin extracellular matrix protein 1)
- EPS8 (EGFR pathway substrate 8, signaling adaptor)
- ETV1 (ETS variant transcription factor 1)
- FADS2 (fatty acid desaturase 2)
- FDFT1 (farnesyl-diphosphate farnesyltransferase 1)
- FYN (FYN proto-oncogene, Src family tyrosine kinase)
- FZD7 (frizzled class receptor 7)
- GULP1 (GULP PTB domain containing engulfment adaptor 1)
- HMGCS1 (3-hydroxy-3-methylglutaryl-CoA synthase 1)
- HMMR (hyaluronan mediated motility receptor)
- HOXB2 (homeobox B2)
- HOXB7 (homeobox B7)
- HOXC6 (homeobox C6)
- IFIT1 (interferon induced protein with tetratricopeptide repeats 1)
- INSIG1 (insulin induced gene 1)
- ITGBL1 (integrin subunit beta like 1)
- JADE2 (jade family PHD finger 2)
- KIF20A (kinesin family member 20A)
- LDLR (low density lipoprotein receptor)
- LPAR1 (lysophosphatidic acid receptor 1)
- LSS (lanosterol synthase)
- MET (MET proto-oncogene, receptor tyrosine kinase)
- MMP1 (matrix metallopeptidase 1)
- MSMO1 (methylsterol monooxygenase 1)
- NDC80 (NDC80 kinetochore complex component)
- PDGFA (platelet derived growth factor subunit A)
- PDGFD (platelet derived growth factor D)
- PGGHG (protein-glucosylgalactosylhydroxylysine glucosidase)
- PLK1 (polo like kinase 1)
- PTPN13 (protein tyrosine phosphatase non-receptor type 13)
- PUF60 (poly(U) binding splicing factor 60)
- PXDN (peroxidasin)
- PYGB (glycogen phosphorylase B)
- RASA1 (RAS p21 protein activator 1)
- RBPMS (RNA binding protein, mRNA processing factor)
- RGS2 (regulator of G protein signaling 2)
- RPS4Y1 (ribosomal protein S4 Y-linked 1)
- SC5D (sterol-C5-desaturase)
- SCD (stearoyl-CoA desaturase)
- SLC38A2 (solute carrier family 38 member 2)
- SMAGP (small cell adhesion glycoprotein)
- SMC4 (structural maintenance of chromosomes 4)
- SORBS2 (sorbin and SH3 domain containing 2)
- SPARC (secreted protein acidic and cysteine rich)
- SPOCK1 (SPARC (osteonectin), cwcv and kazal like domains proteoglycan 1)
- STMN1 (stathmin 1)
- STOM (stomatin)
- TCN1 (transcobalamin 1)
- TFPI (tissue factor pathway inhibitor)
- TIMP3 (TIMP metallopeptidase inhibitor 3)
- TMEM50A (transmembrane protein 50A)
- TTK (TTK protein kinase)
- TUBA1A (tubulin alpha 1a)
- UBE2S (ubiquitin conjugating enzyme E2 S)
- UCHL1 (ubiquitin C-terminal hydrolase L1)
- WDTC1 (WD and tetratricopeptide repeats 1)
